Harringtonine_SW 900
Homo sapiens, Harmonizome dataset Tahoe Therapeutics Tahoe 100M Perturbation Atlas

Harringtonine perturbation in SW 900 cell line (Tahoe Therapeutics)

Set type: drug perturbation
Association: gene-drug perturbation associations by differential expression of gene following drug perturbation
Measurement: gene expression by RNA-seq

Increased expression (100):
- CXCL8 (C-X-C motif chemokine ligand 8)
- SQSTM1 (sequestosome 1)
- PPP1R15A (protein phosphatase 1 regulatory subunit 15A)
- EGR1 (early growth response 1)
- KLF10 (KLF transcription factor 10)
- CYP1B1 (cytochrome P450 family 1 subfamily B member 1)
- PIM3 (Pim-3 proto-oncogene, serine/threonine kinase)
- TNFAIP2 (TNF alpha induced protein 2)
- PRRC2C (proline rich coiled-coil 2C)
- GAPDH (glyceraldehyde-3-phosphate dehydrogenase)
- CXCL3 (C-X-C motif chemokine ligand 3)
- CXCL1 (C-X-C motif chemokine ligand 1)
- TXNIP (thioredoxin interacting protein)
- JUN (Jun proto-oncogene, AP-1 transcription factor subunit)
- B2M (beta-2-microglobulin)
- MAP4K4 (mitogen-activated protein kinase kinase kinase kinase 4)
- BIRC3 (baculoviral IAP repeat containing 3)
- PLAU (plasminogen activator, urokinase)
- NPM1 (nucleophosmin 1)
- MT2A (metallothionein 2A)
- NFKB1 (nuclear factor kappa B subunit 1)
- PTMA (prothymosin alpha)
- NFKBIA (NFKB inhibitor alpha)
- HLA-B (major histocompatibility complex, class I, B)
- H1-0 (H1.0 linker histone)
- NAMPT (nicotinamide phosphoribosyltransferase)
- ZFP36 (ZFP36 zinc finger CCCH-type)
- CXCL2 (C-X-C motif chemokine ligand 2)
- EPS8 (EGFR pathway substrate 8, signaling adaptor)
- FAT1 (FAT atypical cadherin 1)
- S100A6 (S100 calcium binding protein A6)
- INSIG1 (insulin induced gene 1)
- TMSB10 (thymosin beta 10)
- ZBTB10 (zinc finger and BTB domain containing 10)
- LMNA (lamin A/C)
- VIM (vimentin)
- TNFAIP3 (TNF alpha induced protein 3)
- CD83 (CD83 molecule)
- SPAG9 (sperm associated antigen 9)
- HNRNPH1 (heterogeneous nuclear ribonucleoprotein H1)
- HNRNPU (heterogeneous nuclear ribonucleoprotein U)
- IFI27 (interferon alpha inducible protein 27)
- AHR (aryl hydrocarbon receptor)
- FTL (ferritin light chain)
- IER3 (immediate early response 3)
- ABL2 (ABL proto-oncogene 2, non-receptor tyrosine kinase)
- CENPF (centromere protein F)
- NUCKS1 (nuclear casein kinase and cyclin dependent kinase substrate 1)
- REL (REL proto-oncogene, NF-kB subunit)
- RSRC2 (arginine and serine rich coiled-coil 2)
- LOC102724023 (glutamine amidotransferase class 1 domain containing 3B)
- IL6ST (interleukin 6 cytokine family signal transducer)
- FOSL1 (FOS like 1, AP-1 transcription factor subunit)
- PER1 (period circadian regulator 1)
- HIF1A (hypoxia inducible factor 1 subunit alpha)
- RPS6 (ribosomal protein S6)
- TFPI2 (tissue factor pathway inhibitor 2)
- YWHAE (tyrosine 3-monooxygenase/tryptophan 5-monooxygenase activation protein epsilon)
- PLEC (plectin)
- NFKBIZ (NFKB inhibitor zeta)
- MYH9 (myosin heavy chain 9)
- TPT1 (tumor protein, translationally-controlled 1)
- HIVEP2 (HIVEP zinc finger 2)
- TMSB4X (thymosin beta 4 X-linked)
- H3-3B (H3.3 histone B)
- SDC4 (syndecan 4)
- IFIH1 (interferon induced with helicase C domain 1)
- SOD2 (superoxide dismutase 2)
- ALCAM (activated leukocyte cell adhesion molecule)
- HMGA1 (high mobility group AT-hook 1)
- FOS (Fos proto-oncogene, AP-1 transcription factor subunit)
- HLA-A (major histocompatibility complex, class I, A)
- S100A10 (S100 calcium binding protein A10)
- NFE2L2 (NFE2 like bZIP transcription factor 2)
- MCL1 (MCL1 apoptosis regulator, BCL2 family member)
- KDM6B (lysine demethylase 6B)
- NFAT5 (nuclear factor of activated T cells 5)
- EIF5B (eukaryotic translation initiation factor 5B)
- ACTG1 (actin gamma 1)
- RBM25 (RNA binding motif protein 25)
- EIF1 (eukaryotic translation initiation factor 1)
- ATF3 (activating transcription factor 3)
- PKM (pyruvate kinase M1/2)
- EEF2 (eukaryotic translation elongation factor 2)
- GADD45B (growth arrest and DNA damage inducible beta)
- RPL26 (ribosomal protein L26)
- RPL37A (ribosomal protein L37a)
- PMAIP1 (phorbol-12-myristate-13-acetate-induced protein 1)
- IER2 (immediate early response 2)
- ANXA5 (annexin A5)
- CALM2 (calmodulin 2)
- EREG (epiregulin)
- CADM1 (cell adhesion molecule 1)
- IRF1 (interferon regulatory factor 1)
- WAC (WW domain containing adaptor with coiled-coil)
- NAP1L1 (nucleosome assembly protein 1 like 1)
- KTN1 (kinectin 1)
- PRPF40A (pre-mRNA processing factor 40A)
- RPS19 (ribosomal protein S19)
- DENND4A (DENN domain containing 4A)

Decreased expression (100):
- NRG1 (neuregulin 1)
- HMGA2 (high mobility group AT-hook 2)
- EFNA5 (ephrin A5)
- GBE1 (1,4-alpha-glucan branching enzyme 1)
- SLC5A3 (solute carrier family 5 member 3)
- NDRG1 (N-myc downstream regulated 1)
- KCNMA1 (potassium calcium-activated channel subfamily M alpha 1)
- LIMCH1 (LIM and calponin homology domains 1)
- GLIS3 (GLIS family zinc finger 3)
- FNDC3B (fibronectin type III domain containing 3B)
- AGAP1 (ArfGAP with GTPase domain, ankyrin repeat and PH domain 1)
- MRPS6 (mitochondrial ribosomal protein S6)
- CTBP2 (C-terminal binding protein 2)
- HSPA5 (heat shock protein family A (Hsp70) member 5)
- MBD5 (methyl-CpG binding domain protein 5)
- INTS6 (integrator complex subunit 6)
- TBC1D22A (TBC1 domain family member 22A)
- PLOD2 (procollagen-lysine,2-oxoglutarate 5-dioxygenase 2)
- MCTP2 (multiple C2 and transmembrane domain containing 2)
- GFPT1 (glutamine--fructose-6-phosphate transaminase 1)
- EXT1 (exostosin glycosyltransferase 1)
- ITGA2 (integrin subunit alpha 2)
- HSP90B1 (heat shock protein 90 beta family member 1)
- RERE (arginine-glutamic acid dipeptide repeats)
- NPAS2 (neuronal PAS domain protein 2)
- TAS2R14 (taste 2 receptor member 14)
- CD109 (CD109 molecule)
- APBB2 (amyloid beta precursor protein binding family B member 2)
- DOCK5 (dedicator of cytokinesis 5)
- PRELID2 (PRELI domain containing 2)
- RAI14 (retinoic acid induced 14)
- ZCCHC7 (zinc finger CCHC-type containing 7)
- TMEM165 (transmembrane protein 165)
- TTC3 (tetratricopeptide repeat domain 3)
- LOXL2 (lysyl oxidase like 2)
- GPC6 (glypican 6)
- LRBA (LPS responsive beige-like anchor protein)
- TNS3 (tensin 3)
- ARHGAP35 (Rho GTPase activating protein 35)
- SMYD3 (SET and MYND domain containing 3)
- ERO1A (endoplasmic reticulum oxidoreductase 1 alpha)
- FAM13A (family with sequence similarity 13 member A)
- MGAT5 (alpha-1,6-mannosylglycoprotein 6-beta-N-acetylglucosaminyltransferase)
- FLNB (filamin B)
- BIRC6 (baculoviral IAP repeat containing 6)
- HERC4 (HECT and RLD domain containing E3 ubiquitin protein ligase 4)
- COPA (coat protein complex I subunit alpha)
- RAD51B (RAD51 paralog B)
- FN1 (fibronectin 1)
- RABGEF1 (RAB guanine nucleotide exchange factor 1)
- PDE4D (phosphodiesterase 4D)
- FBXW11 (F-box and WD repeat domain containing 11)
- P4HB (prolyl 4-hydroxylase subunit beta)
- CDH11 (cadherin 11)
- VEGFA (vascular endothelial growth factor A)
- COG5 (component of oligomeric golgi complex 5)
- PTGS2 (prostaglandin-endoperoxide synthase 2)
- SHC3 (SHC adaptor protein 3)
- ZSWIM6 (zinc finger SWIM-type containing 6)
- SYT1 (synaptotagmin 1)
- TRIO (trio Rho guanine nucleotide exchange factor)
- CNIH3 (cornichon family AMPA receptor auxiliary protein 3)
- GRB10 (growth factor receptor bound protein 10)
- KDM4C (lysine demethylase 4C)
- COG6 (component of oligomeric golgi complex 6)
- MMAB (metabolism of cobalamin associated B)
- TBC1D8 (TBC1 domain family member 8)
- ERRFI1 (ERBB receptor feedback inhibitor 1)
- NAV1 (neuron navigator 1)
- UAP1 (UDP-N-acetylglucosamine pyrophosphorylase 1)
- FRY (FRY microtubule binding protein)
- NDEL1 (nudE neurodevelopment protein 1 like 1)
- LRMDA (leucine rich melanocyte differentiation associated)
- STC2 (stanniocalcin 2)
- ANKIB1 (ankyrin repeat and IBR domain containing 1)
- SHB (SH2 domain containing adaptor protein B)
- ASPH (aspartate beta-hydroxylase)
- EXOC4 (exocyst complex component 4)
- AEBP2 (AE binding protein 2)
- PTK2 (protein tyrosine kinase 2)
- SEL1L (SEL1L adaptor subunit of SYVN1 ubiquitin ligase)
- SUCO (SUN domain containing ossification factor)
- RALGPS2 (Ral GEF with PH domain and SH3 binding motif 2)
- SEC31A (SEC31 homolog A, COPII component)
- HDLBP (high density lipoprotein binding protein)
- PRKCA (protein kinase C alpha)
- LHFPL2 (LHFPL tetraspan subfamily member 2)
- CDK13 (cyclin dependent kinase 13)
- RIC1 (RIC1 partner of RAB6A GEF complex)
- CCSER1 (coiled-coil serine rich protein 1)
- CALU (calumenin)
- PDLIM5 (PDZ and LIM domain 5)
- LRRC23 (leucine rich repeat containing 23)
- DCAF6 (DDB1 and CUL4 associated factor 6)
- NRP1 (neuropilin 1)
- MBNL2 (muscleblind like splicing regulator 2)
- SEC23A (SEC23 homolog A, COPII component)
- OXR1 (oxidation resistance 1)
- HELZ (helicase with zinc finger)
- BTBD9 (BTB domain containing 9)
